Silenced gene: SLC19A3
Species: Homo sapiens
Database: CM4AI KOLF21J CRISPRi Gene Perturbation Atlas, Harmonizome

Up-regulated genes (237):
ABCA8, ABCB11, ABCG5, ABHD15, ACTL7B, AGAP2, AKAP3, ANKHD1, ANKS4B, APEH, ARPP21, ASB12, ATOH1, AWAT2, B4GALNT1, BLCAP, BLNK, BMX, BTBD19, BTBD9, C1orf52, C1QTNF7, CALHM5, CATSPER3, CBY2,
CD300A, CD58, CEBPZ, CEMP1, CGA, CH25H, CHRDL1, CLDN9, CLIC5, CLNK, CLRN1, CNRIP1, COL20A1, COX6B2, COX8C, CPNE6, CPSF2, CRYGB, CSF1R, CT55, CYP4B1, CYTH4, DBH, DDX43, DLK2,
DNAAF8, DSG3, DSG4, DUSP29, ETV7, EVI2B, EVPL, FADS6, FAM131C, FAM177B, FBXO44, FCER1G, FCN3, FER1L6, FGF23, FGFBP2, FGGY, FKBP6, FUT6, FYB1, G6PC2, GBX2, GGPS1, GLB1L, GLYAT,
GNG5B, GOLGA6L4, GOLGA8H, GOLGA8R, GPM6B, GPR21, GSTT2, GTF3C2, HAMP, HEATR9, HELT, HEPACAM, HIVEP3, HK3, HNF1B, HSF4, HTR3E, HTR4, IHH, IHO1, INCA1, KASH5, KIF6, KLK11, KLRF2,
KRT15, LBX2, LCT, LKAAEAR1, LOC112694756, LPAR5, LRP2, LRRC73, LRRD1, LY6G5B, LY6S, MAGEA4, MAMLD1, MCCD1, MCHR2, MLC1, MRC1, MS4A5, MUCL3, MYH13, NCMAP, NKX2-4, NKX6-1, NRN1, NRSN1,
NSG2, NUPR1, NXPE2, OPALIN, OR2AJ1, OR52N4, OR52N5, ORC2, OXT, P2RY13, PAN3, PAX2, PCDHA3, PCDHGA6, PDE6C, PDZD7, PIGU, PIGZ, PIPOX, PISD, PITX2, PKD2L1, PNLIPRP2, POSTN, PPP1R3G,
PRRC2B, PSKH2, PTPN22, RABL3, RALY, RHAG, RHOJ, RNASE1, RNF222, RNF38, ROR1, RS1, RSAD2, S100A1, S100P, SAA1, SAMD5, SCN2B, SELE, SIGLEC1, SIGLECL1, SIRPB2, SKOR2, SLC22A15, SLC25A10,
SLC34A2, SLC38A12, SLC45A1, SLC47A1, SLC5A2, SLC6A7, SLMAP, SMIM33, SMLR1, SOSTDC1, SPART, SPDYC, SPINK14, SPINK4, SPRY4, SREK1IP1, SRGN, SUSD2, TACSTD2, TAPBP, TAS2R1, TBC1D26, TBX3, TG, TGM4,
TLR4, TM4SF20, TMEM225B, TMEM233, TMEM236, TMEM31, TMEM45B, TMEM72, TMPPE, TNFAIP8, TNFSF15, TPPP3, TRIM7, TRPM4, TTC19, TUBA3D, TXNRD3, UBALD2, UBQLNL, USH2A, VCX, VCX3A, VEGFD, VIT, VKORC1L1,
VN1R1, VXN, WAS, WDR87, WDR93, WFDC8, ZAN, ZC3H7B, ZNF541, ZNF616, ZNF804A, ZNF845
